# CPC012 A375 6H-BRD-K18964980-10.0

Organism: Homo sapiens
Source: Enrichr library LINCS L1000 Chem Pert
Set type: genes differentially expressed after treatment with a drug or compound
Resource: https://clue.io/

Up-regulated or higher (14):
KAZALD1, KLK13, ZNF783, GJB5, ZNHIT2, XK, CDC14B, ALOX5AP, ARL2BP, ZNF787, ZNHIT6, ZNHIT3, ZNF79, POU3F2

Down-regulated or lower (3):
HSPH1, CIB2, MELK
